Organism: Homo sapiens
Source: Enrichr library LINCS L1000 Chem Pert
Set type: genes differentially expressed after treatment with a drug or compound
Resource: https://clue.io/

Up-regulated or higher (51):
- CDK2AP1 (cyclin dependent kinase 2 associated protein 1)
- AKIRIN2-AS1
- CBLL1 (Cbl proto-oncogene like 1)
- NR3C1 (nuclear receptor subfamily 3 group C member 1)
- FRMPD4 (FERM and PDZ domain containing 4)
- MX2 (MX dynamin like GTPase 2)
- ACBD3 (acyl-CoA binding domain containing 3)
- EIF1AX (eukaryotic translation initiation factor 1A X-linked)
- GMNN (geminin DNA replication inhibitor)
- EPRS1 (glutamyl-prolyl-tRNA synthetase 1)
- BATF (basic leucine zipper ATF-like transcription factor)
- SEC63 (SEC63 protein translocation regulator)
- CLTA (clathrin light chain A)
- CHRND (cholinergic receptor nicotinic delta subunit)
- ARID4B (AT-rich interaction domain 4B)
- CBFA2T2 (CBFA2/RUNX1 partner transcriptional co-repressor 2)
- BCKDHB (branched chain keto acid dehydrogenase E1 subunit beta)
- CACYBP (calcyclin binding protein)
- MPP3 (MAGUK p55 scaffold protein 3)
- IGHM (immunoglobulin heavy constant mu)
- CIZ1 (CDKN1A interacting zinc finger protein 1)
- CDS2 (CDP-diacylglycerol synthase 2)
- CA12 (carbonic anhydrase 12)
- EMC8 (ER membrane protein complex subunit 8)
- IFRD1 (interferon related developmental regulator 1)
- ARHGAP28 (Rho GTPase activating protein 28)
- CACNA1D (calcium voltage-gated channel subunit alpha1 D)
- DLGAP1 (DLG associated protein 1)
- TENT4A (terminal nucleotidyltransferase 4A)
- BLTP1 (bridge-like lipid transfer protein family member 1)
- STK10 (serine/threonine kinase 10)
- GHR (growth hormone receptor)
- CLCN7 (Cl-/H+ antiporter 7)
- CDC20 (cell division cycle 20)
- EP400 (E1A binding protein p400)
- DCAF6 (DDB1 and CUL4 associated factor 6)
- NOTCH1 (notch receptor 1)
- IGF1R (insulin like growth factor 1 receptor)
- NAXD (NAD(P)HX dehydratase)
- BHLHE40 (basic helix-loop-helix family member e40)
- DUSP22 (dual specificity phosphatase 22)
- HUS1 (HUS1 checkpoint clamp component)
- AKR1A1 (aldo-keto reductase family 1 member A1)
- DLGAP4 (DLG associated protein 4)
- CR2 (complement C3d receptor 2)
- CHRDL1 (chordin like 1)
- NOLC1 (nucleolar and coiled-body phosphoprotein 1)
- CASP6 (caspase 6)
- DSG2 (desmoglein 2)
- CLPX (caseinolytic mitochondrial matrix peptidase chaperone subunit X)
- IFT122 (intraflagellar transport 122)

Down-regulated or lower (30):
- ZNF83 (zinc finger protein 83)
- PTPN21 (protein tyrosine phosphatase non-receptor type 21)
- CYP2A6 (cytochrome P450 family 2 subfamily A member 6)
- CCL5 (C-C motif chemokine ligand 5)
- DVL2 (dishevelled segment polarity protein 2)
- ASMT (acetylserotonin O-methyltransferase)
- ABCA5 (ATP binding cassette subfamily A member 5)
- CASKIN2 (CASK interacting protein 2)
- PIGB (phosphatidylinositol glycan anchor biosynthesis class B)
- EHMT1 (euchromatic histone lysine methyltransferase 1)
- CDC42 (cell division cycle 42)
- ABHD5 (abhydrolase domain containing 5, lysophosphatidic acid acyltransferase)
- APEH (acylaminoacyl-peptide hydrolase)
- GLP2R (glucagon like peptide 2 receptor)
- DHRS2 (dehydrogenase/reductase 2)
- CD7 (CD7 molecule)
- AP3S2 (adaptor related protein complex 3 subunit sigma 2)
- CALM1 (calmodulin 1)
- AGXT (alanine--glyoxylate aminotransferase)
- UBE2C (ubiquitin conjugating enzyme E2 C)
- YJU2 (YJU2 splicing factor homolog)
- GATA3 (GATA binding protein 3)
- DDX19A (DEAD-box helicase 19A)
- EED (embryonic ectoderm development)
- BMX (BMX non-receptor tyrosine kinase)
- NOP14-AS1 (NOP14 antisense RNA 1)
- ABHD6 (abhydrolase domain containing 6, acylglycerol lipase)
- FOLH1 (folate hydrolase 1)
- CAPN10 (calpain 10)
- SNTB2 (syntrophin beta 2)

Gene list: CPC006 A375 24H-tamoxifen citrate-28.39
